Set: BRD-K90382497_GW-843682X_HT29_24_h_10_um
Species: Homo sapiens
Database: Harmonizome dataset LINCS L1000 CMAP Signatures of Differentially Expressed Genes for Small Molecules
Set type: small molecule perturbation
Association: gene-small molecule associations by differential expression of gene following small molecule perturbation
Measurement: gene expression by L1000 assay

Increased expression (62):
- GATA3 (GATA binding protein 3)
- STX1A (syntaxin 1A)
- TPD52L1 (TPD52 like 1)
- SLC2A5 (solute carrier family 2 member 5)
- NELL2 (neural EGFL like 2)
- NEBL (nebulette)
- PER3 (period circadian regulator 3)
- MICAL2 (microtubule associated monooxygenase, calponin and LIM domain containing 2)
- VCAN (versican)
- TFF1 (trefoil factor 1)
- AURKA (aurora kinase A)
- SDC2 (syndecan 2)
- MT1E (metallothionein 1E)
- PLS3 (plastin 3)
- LEPR (leptin receptor)
- NNMT (nicotinamide N-methyltransferase)
- AXL (AXL receptor tyrosine kinase)
- ABCA1 (ATP binding cassette subfamily A member 1)
- ID1 (inhibitor of DNA binding 1)
- CLEC2B (C-type lectin domain family 2 member B)
- CP (ceruloplasmin)
- FGB (fibrinogen beta chain)
- DLK1 (delta like non-canonical Notch ligand 1)
- CLU (clusterin)
- MAGEA6 (MAGE family member A6)
- FCGR1BP (Fc gamma receptor Ib, pseudogene)
- CYP1B1 (cytochrome P450 family 1 subfamily B member 1)
- DLC1 (DLC1 Rho GTPase activating protein)
- FOSL1 (FOS like 1, AP-1 transcription factor subunit)
- 1060P11.3
- POSTN (periostin)
- ARHGAP29 (Rho GTPase activating protein 29)
- MLLT11 (MLLT11 transcription factor 7 cofactor)
- DKK1 (dickkopf Wnt signaling pathway inhibitor 1)
- FASTKD1 (FASTK mitochondrial RNA regulator 1)
- GABBR2 (gamma-aminobutyric acid type B receptor subunit 2)
- TYRP1 (tyrosinase related protein 1)
- RBKS (ribokinase)
- TOX3 (TOX high mobility group box family member 3)
- CX3CR1 (C-X3-C motif chemokine receptor 1)
- FUT8 (fucosyltransferase 8)
- ALDH1A3 (aldehyde dehydrogenase 1 family member A3)
- REEP5 (receptor accessory protein 5)
- S100A10 (S100 calcium binding protein A10)
- PCDH9 (protocadherin 9)
- PLK2 (polo like kinase 2)
- TRBC1 (T cell receptor beta constant 1)
- RPP38 (ribonuclease P/MRP subunit p38)
- ITGA3 (integrin subunit alpha 3)
- CXCR4 (C-X-C motif chemokine receptor 4)
- SPOCK1 (SPARC (osteonectin), cwcv and kazal like domains proteoglycan 1)
- BAG2 (BAG cochaperone 2)
- JMJD6 (jumonji domain containing 6, arginine demethylase and lysine hydroxylase)
- THBS1 (thrombospondin 1)
- NAP1L3 (nucleosome assembly protein 1 like 3)
- NRP1 (neuropilin 1)
- ANGPT1 (angiopoietin 1)
- ODAM (odontogenic, ameloblast associated)
- SPP1 (secreted phosphoprotein 1)
- MIR22HG (MIR22 host gene)
- MAGEA3 (MAGE family member A3)
- GATD3 (glutamine amidotransferase class 1 domain containing 3)

Decreased expression (66):
- ATAD2 (ATPase family AAA domain containing 2)
- BNIP3 (BCL2 interacting protein 3)
- C3 (complement C3)
- CCL20 (C-C motif chemokine ligand 20)
- CCNE2 (cyclin E2)
- CCNG2 (cyclin G2)
- CD200 (CD200 molecule)
- CDK1 (cyclin dependent kinase 1)
- CDK2 (cyclin dependent kinase 2)
- CDKN1C (cyclin dependent kinase inhibitor 1C)
- CFLAR (CASP8 and FADD like apoptosis regulator)
- CPM (carboxypeptidase M)
- DNAJB1 (DnaJ heat shock protein family (Hsp40) member B1)
- DNAJB9 (DnaJ heat shock protein family (Hsp40) member B9)
- DTL (denticleless E3 ubiquitin protein ligase adapter)
- DUSP6 (dual specificity phosphatase 6)
- FKBP14 (FKBP prolyl isomerase 14)
- GATM (glycine amidinotransferase)
- H1-10 (H1.10 linker histone)
- HELLS (helicase, lymphoid specific)
- HILPDA (hypoxia inducible lipid droplet associated)
- HOXA5 (homeobox A5)
- HSPA1A (heat shock protein family A (Hsp70) member 1A)
- HSPA2 (heat shock protein family A (Hsp70) member 2)
- IFITM1 (interferon induced transmembrane protein 1)
- IGFBP5 (insulin like growth factor binding protein 5)
- ITIH5 (inter-alpha-trypsin inhibitor heavy chain 5)
- ITM2C (integral membrane protein 2C)
- KLK6 (kallikrein related peptidase 6)
- KRT23 (keratin 23)
- LAMP5 (lysosome associated membrane protein 5)
- LITAF (lipopolysaccharide induced TNF factor)
- MDK (midkine)
- MSH6 (mutS homolog 6)
- NCAM1 (neural cell adhesion molecule 1)
- NCAPD3 (non-SMC condensin II complex subunit D3)
- NDRG2 (NDRG family member 2)
- NR2F2 (nuclear receptor subfamily 2 group F member 2)
- NUSAP1 (nucleolar and spindle associated protein 1)
- PDZRN3 (PDZ domain containing ring finger 3)
- PLAT (plasminogen activator, tissue type)
- RAB11FIP1 (RAB11 family interacting protein 1)
- RAD51AP1 (RAD51 associated protein 1)
- RARRES2 (retinoic acid receptor responder 2)
- ROBO1 (roundabout guidance receptor 1)
- RPS4Y1 (ribosomal protein S4 Y-linked 1)
- RRAD (RRAD, Ras related glycolysis inhibitor and calcium channel regulator)
- RRM2 (ribonucleotide reductase regulatory subunit M2)
- SCGB2A1 (secretoglobin family 2A member 1)
- SCNN1A (sodium channel epithelial 1 subunit alpha)
- SPON1 (spondin 1)
- STAT1 (signal transducer and activator of transcription 1)
- TACSTD2 (tumor associated calcium signal transducer 2)
- TCF21 (transcription factor 21)
- TFPI2 (tissue factor pathway inhibitor 2)
- TOMM70 (translocase of outer mitochondrial membrane 70)
- TOP2A (DNA topoisomerase II alpha)
- TOPBP1 (DNA topoisomerase II binding protein 1)
- TRAF5 (TNF receptor associated factor 5)
- UBE2A (ubiquitin conjugating enzyme E2 A)
- UBE2C (ubiquitin conjugating enzyme E2 C)
- UCP2 (uncoupling protein 2)
- UGCG (UDP-glucose ceramide glucosyltransferase)
- VCAM1 (vascular cell adhesion molecule 1)
- WFDC2 (WAP four-disulfide core domain 2)
- WNT5A (Wnt family member 5A)
